Organism: Homo sapiens
Source: Harmonizome dataset DeepCoverMOA Drug Mechanisms of Action
Set type: drug perturbation
Association: gene-small molecule associations by differential expression of gene following small molecule perturbation
Measurement: protein expression by mass spectrometry

High expression (99):
- EFNB2 (ephrin B2)
- ZG16B (zymogen granule protein 16B)
- TC2N (tandem C2 domains, nuclear)
- PRR3 (proline rich 3)
- CYP24A1 (cytochrome P450 family 24 subfamily A member 1)
- ILRUN (inflammation and lipid regulator with UBA-like and NBR1-like domains)
- MYLK (myosin light chain kinase)
- CNBP (CCHC-type zinc finger nucleic acid binding protein)
- FGB (fibrinogen beta chain)
- CDKN1B (cyclin dependent kinase inhibitor 1B)
- ATG12 (autophagy related 12)
- AP1S2 (adaptor related protein complex 1 subunit sigma 2)
- CYBA (cytochrome b-245 alpha chain)
- COL6A6 (collagen type VI alpha 6 chain)
- FRMPD3 (FERM and PDZ domain containing 3)
- TTYH3 (tweety family member 3)
- ELL2 (elongation factor for RNA polymerase II 2)
- FGD1 (FYVE, RhoGEF and PH domain containing 1)
- SLC39A3 (solute carrier family 39 member 3)
- FOXO1 (forkhead box O1)
- IFITM3 (interferon induced transmembrane protein 3)
- STX1A (syntaxin 1A)
- CLASP1 (cytoplasmic linker associated protein 1)
- ZNF410 (zinc finger protein 410)
- PMS2 (PMS1 homolog 2, mismatch repair system component)
- MST1R (macrophage stimulating 1 receptor)
- MYZAP (myocardial zonula adherens protein)
- SNTA1 (syntrophin alpha 1)
- RMI2 (RecQ mediated genome instability 2)
- NEB (nebulin)
- CPLANE1 (ciliogenesis and planar polarity effector complex subunit 1)
- CXCL16 (C-X-C motif chemokine ligand 16)
- PPP1R3D (protein phosphatase 1 regulatory subunit 3D)
- LRP10 (LDL receptor related protein 10)
- ZNF417 (zinc finger protein 417)
- HEXIM2 (HEXIM P-TEFb complex subunit 2)
- MT-ATP6 (mitochondrially encoded ATP synthase 6)
- PMPCB (peptidase, mitochondrial processing subunit beta)
- ZNF100 (zinc finger protein 100)
- ITGB3BP (integrin subunit beta 3 binding protein)
- B2M (beta-2-microglobulin)
- CLGN (calmegin)
- NKAPD1 (NKAP domain containing 1)
- TBC1D30 (TBC1 domain family member 30)
- FAT3 (FAT atypical cadherin 3)
- RPS21 (ribosomal protein S21)
- SGMS1 (sphingomyelin synthase 1)
- PPT2 (palmitoyl-protein thioesterase 2)
- HEMK1 (HemK methyltransferase 1, mitochondrial release factors N(5)-glutamine)
- UBE2B (ubiquitin conjugating enzyme E2 B)
- HMGB2 (high mobility group box 2)
- CRYBG2 (crystallin beta-gamma domain containing 2)
- MIEF2 (mitochondrial elongation factor 2)
- KIAA1958 (KIAA1958)
- SNX29 (sorting nexin 29)
- ZNF597 (zinc finger protein 597)
- PMPCA (peptidase, mitochondrial processing subunit alpha)
- PTP4A2 (protein tyrosine phosphatase 4A2)
- SEMA3A (semaphorin 3A)
- GPRC5A (G protein-coupled receptor class C group 5 member A)
- COMMD2 (COMM domain containing 2)
- SLC29A2 (solute carrier family 29 member 2)
- ZNF776 (zinc finger protein 776)
- FAM133B (family with sequence similarity 133 member B)
- DNPEP (aspartyl aminopeptidase)
- NMU (neuromedin U)
- GGACT (gamma-glutamylamine cyclotransferase)
- MBOAT2 (membrane bound glycerophospholipid O-acyltransferase 2)
- SLC6A8 (solute carrier family 6 member 8)
- CDON (cell adhesion associated, oncogene regulated)
- FGA (fibrinogen alpha chain)
- SPOPL (speckle type BTB/POZ protein like)
- CISD3 (CDGSH iron sulfur domain 3)
- DRC4 (dynein regulatory complex subunit 4)
- SLC30A3 (solute carrier family 30 member 3)
- ITGA6 (integrin subunit alpha 6)
- MLF1 (myeloid leukemia factor 1)
- MAT1A (methionine adenosyltransferase 1A)
- CRPPA (CDP-L-ribitol pyrophosphorylase A)
- MAP4K4 (mitogen-activated protein kinase kinase kinase kinase 4)
- MARCHF6 (membrane associated ring-CH-type finger 6)
- LRRC45 (leucine rich repeat containing 45)
- UBE2R2 (ubiquitin conjugating enzyme E2 R2)
- SF3B6 (splicing factor 3b subunit 6)
- ZFAND2A (zinc finger AN1-type containing 2A)
- EEF2KMT (eukaryotic elongation factor 2 lysine methyltransferase)
- CYB5B (cytochrome b5 type B)
- STARD4 (StAR related lipid transfer domain containing 4)
- ANGPTL4 (angiopoietin like 4)
- RPL37A (ribosomal protein L37a)
- ATXN1 (ataxin 1)
- TRAK1 (trafficking kinesin protein 1)
- SLX4 (SLX4 structure-specific endonuclease subunit)
- UCK1 (uridine-cytidine kinase 1)
- CDCA4 (cell division cycle associated 4)
- CCN1 (cellular communication network factor 1)
- COL1A1 (collagen type I alpha 1 chain)
- DCAF16 (DDB1 and CUL4 associated factor 16)
- LPIN2 (lipin 2)

Low expression (100):
- LMOD1 (leiomodin 1)
- ABHD2 (abhydrolase domain containing 2, acylglycerol lipase)
- DENND5A (DENN domain containing 5A)
- SELENOF (selenoprotein F)
- TRIB3 (tribbles pseudokinase 3)
- CLASP2 (cytoplasmic linker associated protein 2)
- ZXDB (zinc finger X-linked duplicated B)
- NR1D2 (nuclear receptor subfamily 1 group D member 2)
- ADGRG6 (adhesion G protein-coupled receptor G6)
- DMD (dystrophin)
- PTPRD (protein tyrosine phosphatase receptor type D)
- PIP (prolactin induced protein)
- CBY1 (chibby 1, beta catenin antagonist)
- PLSCR3 (phospholipid scramblase 3)
- DMTN (dematin actin binding protein)
- ATF3 (activating transcription factor 3)
- MZT2A (mitotic spindle organizing protein 2A)
- CEP85L (centrosomal protein 85L)
- CDC42SE2 (CDC42 small effector 2)
- ZNF749 (zinc finger protein 749)
- PNKD (PNKD metallo-beta-lactamase domain containing)
- PTBP1 (polypyrimidine tract binding protein 1)
- TMTC4 (transmembrane O-mannosyltransferase targeting cadherins 4)
- ZBTB2 (zinc finger and BTB domain containing 2)
- TIMM10B (translocase of inner mitochondrial membrane 10B)
- PRMT2 (protein arginine methyltransferase 2)
- NFKBIE (NFKB inhibitor epsilon)
- MEGF6 (multiple EGF like domains 6)
- GON7 (GON7 subunit of KEOPS complex)
- ARL4A (ARF like GTPase 4A)
- STMN1 (stathmin 1)
- CNTRL (centriolin)
- KIAA0513 (KIAA0513)
- LYSMD1 (LysM domain containing 1)
- RPE (ribulose-5-phosphate-3-epimerase)
- MYO15B (myosin XVB)
- AZGP1 (alpha-2-glycoprotein 1, zinc-binding)
- PET100 (PET100 cytochrome c oxidase chaperone)
- TEN1 (TEN1 subunit of CST complex)
- MYH13 (myosin heavy chain 13)
- PCBP4 (poly(rC) binding protein 4)
- FNIP1 (folliculin interacting protein 1)
- TENT5A (terminal nucleotidyltransferase 5A)
- PALB2 (partner and localizer of BRCA2)
- MTRES1 (mitochondrial transcription rescue factor 1)
- ZNG1A (Zn regulated GTPase metalloprotein activator 1A)
- HFM1 (helicase for meiosis 1)
- HECW2 (HECT, C2 and WW domain containing E3 ubiquitin protein ligase 2)
- TSPOAP1 (TSPO associated protein 1)
- LDHD (lactate dehydrogenase D)
- ASAP3 (ArfGAP with SH3 domain, ankyrin repeat and PH domain 3)
- RNF170 (ring finger protein 170)
- ZC3HAV1 (zinc finger CCCH-type containing, antiviral 1)
- ZNF484 (zinc finger protein 484)
- BCLAF3 (BCLAF1 and THRAP3 family member 3)
- RNF146 (ring finger protein 146)
- LTAP1 (lipid transport auxiliary protein 1)
- TTC8 (tetratricopeptide repeat domain 8)
- ZNF451 (zinc finger protein 451)
- SEMA3B (semaphorin 3B)
- SUPT7L (SPT7 like, STAGA complex subunit gamma)
- CDKN1A (cyclin dependent kinase inhibitor 1A)
- CHAC1 (ChaC glutathione specific gamma-glutamylcyclotransferase 1)
- EEIG1 (estrogen-induced osteoclastogenesis regulator 1)
- HLA-F (major histocompatibility complex, class I, F)
- GGT1 (gamma-glutamyltransferase 1)
- TTLL4 (tubulin tyrosine ligase like 4)
- ZNF33A (zinc finger protein 33A)
- LRRC49 (leucine rich repeat containing 49)
- PLA2G4B (phospholipase A2 group IVB)
- GGT2P (gamma-glutamyltransferase 2, pseudogene)
- MSL3B (MSL complex subunit 3B)
- ZBTB45 (zinc finger and BTB domain containing 45)
- HGFAC (HGF activator)
- ZNF672 (zinc finger protein 672)
- MANEA (mannosidase endo-alpha)
- RAB8B (RAB8B, member RAS oncogene family)
- ABCA7 (ATP binding cassette subfamily A member 7)
- CMIP (c-Maf inducing protein)
- MBIP (MAP3K12 binding inhibitory protein 1)
- POLE4 (DNA polymerase epsilon 4, accessory subunit)
- HSP90AB3P (heat shock protein 90 alpha family class B member 3, pseudogene)
- HERC3 (HECT and RLD domain containing E3 ubiquitin protein ligase 3)
- TMOD1 (tropomodulin 1)
- ANKRD10 (ankyrin repeat domain 10)
- NFE2L1 (NFE2 like bZIP transcription factor 1)
- HSPH1 (heat shock protein family H (Hsp110) member 1)
- IRX4 (iroquois homeobox 4)
- FRMD6 (FERM domain containing 6)
- TIMP3 (TIMP metallopeptidase inhibitor 3)
- SH3D19 (SH3 domain containing 19)
- OXNAD1 (oxidoreductase NAD binding domain containing 1)
- ZNF777 (zinc finger protein 777)
- OTX1 (orthodenticle homeobox 1)
- FABP6 (fatty acid binding protein 6)
- ANXA6 (annexin A6)
- BAIAP2 (BAR/IMD domain containing adaptor protein 2)
- BTBD8 (BTB domain containing 8)
- BORCS6 (BLOC-1 related complex subunit 6)
- FAM120C (family with sequence similarity 120 member C)

Gene list: Finasteride
An aza-steroid that is a synthetic drug for the treatment of benign prostatic hyperplasia. (Chemical Entities of Biological Interest Ontology, CHEBI_5062)
Link: https://pubchem.ncbi.nlm.nih.gov/compound/57363
